Gene set: 24hr diethyl maleate
Species: Rattus norvegicus
Database: Enrichr library TG GATES 2020
Set type: genes differentially expressed in rat or human cells and tissues after a compound
Resource: https://toxico.nibiohn.go.jp/english/

Genes (264):
Slfn5, Dph3, LOC100911033, Zfp518b, Kif18a, Chchd6, Mideas, Tnfsf13, Dnph1, Pde4b, Nim1k, Tprn, Chtf18, Ech1, Abca8, Gpsm2, Chd7, Mgmt, Retreg1, Tef, Plvap, Gls, Etv3, Hspa14, Abcc6,
Itgae, Slfn3, Mycbp2, Ero1b, Sult2b1, Mmp15, Bbs2, Ccnl2, Svip, Fgfr2, Zbtb5, Flna, Col1a2, Lrig3, Pdgfrb, Apon, Wfdc3, Slc26a1, Ptrh1, Notch1, Neu2, Ift27, Timp3, Col14a1, Zfhx3,
Gstp1, Nhej1, Me1, Vrk1, Slc28a2, RT1-CE16, LOC102546992, Eif1a, Dbr1, Ca2, Pabpn1, Hycc2, Tpr, LOC102557498, Lgals3bp, Dimt1, Reln, Ccnd1, Ube2s, Dhrs7, H19, Cgn, Cxcl9, Aldh1a1, Oaf,
Icam1, Acmsd, Tsc22d1, Macf1, Gas6, Rbm39, Ptprc, Pbsn, Akr1b15, Cep170, Tet3, Zfp655, Procr, Agrn, Ahnak, Rragd, Fads3, LOC102547700, Akr7a3, Irf9, Rnf213, Dhx58, Ptprf, Gpx7, Ptprb,
Abcc2, Nat8, LOC100910237, Ak4, Fbn1, Mios, Vwf, Rpa2, Dst, GM14744, Palm2akap2, Spata13, Bdh2, Uba7, Fgf21, Csrp1, Camk2d, Aif1, Ikbip, Mgst2, C18h18orf54, Isg15, Lrp1, Vnn1, Apol7a,
Nif3l1, Mcrip2, Tnrc6b, Cidea, Tbc1d9, Hsd17b2, Fat1, Col6a3, Rnls, Masp2, Usp9x, Cotl1, Yrdc, Kif11, Srd5a1, Igfals, Ackr3, LOC501038, Psmb8, Acadsb, Raph1, Col1a1, Pts, Rbm5, Plce1,
Ptprd, LOC102555400, Atp5if1, Kcnj15, Atrn, Psmb9, Gsta3, Gpatch4, Tmem97, Asb5, Isyna1, Clip2, Ercc6l, Rapgef2, Bbs5, Dhrs1, Ssh1, C2h4orf46, Bnip3, Irx1, RT1-S3, Lama3, Mms22l, Col4a1, Gstt3,
Ednra, Pik3ap1, Zc3h13, Slc7a7, Cyp2j4, Hck, Tnfaip3, Rrbp1, Tmem14c, Tbx3, Klf3, Trim5, Batf2, Zfhx4, Calr3, BCL2A1A, Tnrc6a, Mical2, Rcn1, Ivd, Sptan1, Fam151b, Gcn1, Herc1, Tnfrsf12a,
Trio, Nfat5, LOC100912093, Ppargc1b, Ugt2b7, Prkcb, Akap12, Glcci1, Slbp, Tent5a, Phgdh, Dyrk2, Prox1, Akap13, Pex11a, E2f5, Dync1h1, Mgme1, Prim2, Rps6ka3, Vegfb, Pctp, Ubr4, Dsn1, Rnf170,
Slc27a5, Tfrc, Aspg, Cbx5, Adh7, Sv2b, LOC102551211, Zbtb20, Abhd2, Itga1, Gne, Mx2, Ms4a6a, Orc6, Slc6a6, Sri, Fgl2, Abcb11, Paqr8, Gpr19, Nmrk1, LOC100910973, Dao, Gsr, Slc50a1,
Exosc5, Eppk1, LOC100910424, Trib3, Npas2, LOC134484068, Smim8, Phf7, RT1-Da, Abcc3, Kcnk5, Mboat1, LOC100912031, Prrc2c
